# S-Adenosyl-L-methionine (disulfate tosylate)_C32

Organism: Homo sapiens
Source: Harmonizome dataset Tahoe Therapeutics Tahoe 100M Perturbation Atlas
Set type: drug perturbation
Association: gene-drug perturbation associations by differential expression of gene following drug perturbation
Measurement: gene expression by RNA-seq

S-Adenosyl-L-methionine (disulfate tosylate) perturbation in C32 cell line (Tahoe Therapeutics)

Increased expression (100):
- HSP90B1 (heat shock protein 90 beta family member 1)
- HSPA5 (heat shock protein family A (Hsp70) member 5)
- CALU (calumenin)
- PDIA4 (protein disulfide isomerase family A member 4)
- IFRD1 (interferon related developmental regulator 1)
- PPFIA4 (PPFI scaffold protein A4)
- TBC1D22A (TBC1 domain family member 22A)
- POLR2A (RNA polymerase II subunit A)
- PFKFB4 (6-phosphofructo-2-kinase/fructose-2,6-biphosphatase 4)
- BACE2 (beta-secretase 2)
- FMNL2 (formin like 2)
- NAV2 (neuron navigator 2)
- GBE1 (1,4-alpha-glucan branching enzyme 1)
- NAV1 (neuron navigator 1)
- CUX1 (cut like homeobox 1)
- KDM3A (lysine demethylase 3A)
- SEPTIN9 (septin 9)
- ZSWIM6 (zinc finger SWIM-type containing 6)
- ACTN1 (actinin alpha 1)
- COPA (coat protein complex I subunit alpha)
- CPED1 (cadherin like and PC-esterase domain containing 1)
- AHNAK (AHNAK nucleoprotein)
- TLE4 (TLE family member 4, transcriptional corepressor)
- SLC9A1 (solute carrier family 9 member A1)
- PACSIN2 (protein kinase C and casein kinase substrate in neurons 2)
- ABTB2 (ankyrin repeat and BTB domain containing 2)
- CABIN1 (calcineurin binding protein 1)
- TMTC2 (transmembrane O-mannosyltransferase targeting cadherins 2)
- FUS (FUS DNA/RNA binding protein)
- PLEC (plectin)
- SND1 (staphylococcal nuclease and tudor domain containing 1)
- CTBP2 (C-terminal binding protein 2)
- HNRNPH1 (heterogeneous nuclear ribonucleoprotein H1)
- LMNA (lamin A/C)
- ZMIZ1 (zinc finger MIZ-type containing 1)
- NPAS2 (neuronal PAS domain protein 2)
- RASA3 (RAS p21 protein activator 3)
- AGAP1 (ArfGAP with GTPase domain, ankyrin repeat and PH domain 1)
- MYO1E (myosin IE)
- DYNC1H1 (dynein cytoplasmic 1 heavy chain 1)
- RERE (arginine-glutamic acid dipeptide repeats)
- ATXN1 (ataxin 1)
- EGR1 (early growth response 1)
- RNASE12 (ribonuclease A family member 12 (inactive))
- FLNB (filamin B)
- TIMP3 (TIMP metallopeptidase inhibitor 3)
- RABGEF1 (RAB guanine nucleotide exchange factor 1)
- IGF1R (insulin like growth factor 1 receptor)
- PTK2 (protein tyrosine kinase 2)
- SETBP1 (SET binding protein 1)
- INTS6 (integrator complex subunit 6)
- CALR (calreticulin)
- SKI (SKI proto-oncogene)
- TRIO (trio Rho guanine nucleotide exchange factor)
- MACF1 (microtubule actin crosslinking factor 1)
- KDM4B (lysine demethylase 4B)
- PARVB (parvin beta)
- HIVEP3 (HIVEP zinc finger 3)
- KIRREL1 (kirre like nephrin family adhesion molecule 1)
- MAD1L1 (mitotic arrest deficient 1 like 1)
- CEMIP2 (cell migration inducing hyaluronidase 2)
- P4HA1 (prolyl 4-hydroxylase subunit alpha 1)
- ESYT2 (extended synaptotagmin 2)
- LRRC23 (leucine rich repeat containing 23)
- SAMD4A (sterile alpha motif domain containing 4A)
- NCOR2 (nuclear receptor corepressor 2)
- WDR1 (WD repeat domain 1)
- MYH9 (myosin heavy chain 9)
- ASAP1 (ArfGAP with SH3 domain, ankyrin repeat and PH domain 1)
- HIP1 (huntingtin interacting protein 1)
- LARGE1 (LARGE xylosyl- and glucuronyltransferase 1)
- TPR (translocated promoter region, nuclear basket protein)
- POM121C (POM121 transmembrane nucleoporin C)
- AFDN (afadin, adherens junction formation factor)
- RBFOX2 (RNA binding fox-1 homolog 2)
- UBASH3B (ubiquitin associated and SH3 domain containing B)
- SOX13 (SRY-box transcription factor 13)
- NASP (nuclear autoantigenic sperm protein)
- DOCK1 (dedicator of cytokinesis 1)
- SPTBN1 (spectrin beta, non-erythrocytic 1)
- SLC5A3 (solute carrier family 5 member 3)
- PAX3 (paired box 3)
- FLNA (filamin A)
- KHDRBS3 (KH RNA binding domain containing, signal transduction associated 3)
- PITPNC1 (phosphatidylinositol transfer protein cytoplasmic 1)
- EXT1 (exostosin glycosyltransferase 1)
- PTPRG (protein tyrosine phosphatase receptor type G)
- ABL2 (ABL proto-oncogene 2, non-receptor tyrosine kinase)
- HIVEP2 (HIVEP zinc finger 2)
- ITPR1 (inositol 1,4,5-trisphosphate receptor type 1)
- NIBAN2 (niban apoptosis regulator 2)
- TFRC (transferrin receptor)
- SEC31A (SEC31 homolog A, COPII component)
- CANX (calnexin)
- COG5 (component of oligomeric golgi complex 5)
- UBE3C (ubiquitin protein ligase E3C)
- BRIP1 (BRCA1 interacting DNA helicase 1)
- ARIH1 (ariadne RBR E3 ubiquitin protein ligase 1)
- NPM1 (nucleophosmin 1)
- SLC2A3 (solute carrier family 2 member 3)

Decreased expression (100):
- SERPINE2 (serpin family E member 2)
- NLGN1 (neuroligin 1)
- FN1 (fibronectin 1)
- NAMPT (nicotinamide phosphoribosyltransferase)
- GPC6 (glypican 6)
- IMMP2L (inner mitochondrial membrane peptidase subunit 2)
- VIM (vimentin)
- HIF1A (hypoxia inducible factor 1 subunit alpha)
- TNFRSF19 (TNF receptor superfamily member 19)
- KMT2E (lysine methyltransferase 2E (inactive))
- AHR (aryl hydrocarbon receptor)
- TNNC1 (troponin C1, slow skeletal and cardiac type)
- MACROD2 (mono-ADP ribosylhydrolase 2)
- CPEB2 (cytoplasmic polyadenylation element binding protein 2)
- DCT (dopachrome tautomerase)
- PTPN12 (protein tyrosine phosphatase non-receptor type 12)
- IGFBP3 (insulin like growth factor binding protein 3)
- OXR1 (oxidation resistance 1)
- IFI16 (interferon gamma inducible protein 16)
- EGLN1 (egl-9 family hypoxia inducible factor 1)
- GAPDH (glyceraldehyde-3-phosphate dehydrogenase)
- RNF145 (ring finger protein 145)
- AKAP12 (A-kinase anchoring protein 12)
- POTEF (POTE ankyrin domain family member F)
- ENO1 (enolase 1)
- PCDH7 (protocadherin 7)
- ERO1A (endoplasmic reticulum oxidoreductase 1 alpha)
- ZNF292 (zinc finger protein 292)
- RBPJ (recombination signal binding protein for immunoglobulin kappa J region)
- SERPINA3 (serpin family A member 3)
- TMSB10 (thymosin beta 10)
- PGK1 (phosphoglycerate kinase 1)
- TAGLN2 (transgelin 2)
- PI15 (peptidase inhibitor 15)
- FRMD4A (FERM domain containing 4A)
- S100A6 (S100 calcium binding protein A6)
- CALD1 (caldesmon 1)
- HILPDA (hypoxia inducible lipid droplet associated)
- LEF1 (lymphoid enhancer binding factor 1)
- PHF21A (PHD finger protein 21A)
- IGF2BP3 (insulin like growth factor 2 mRNA binding protein 3)
- RTN4 (reticulon 4)
- FNDC3B (fibronectin type III domain containing 3B)
- CENPF (centromere protein F)
- RBMS3 (RNA binding motif single stranded interacting protein 3)
- SPRED1 (sprouty related EVH1 domain containing 1)
- IFI6 (interferon alpha inducible protein 6)
- CD109 (CD109 molecule)
- A2M (alpha-2-macroglobulin)
- MT2A (metallothionein 2A)
- FTH1 (ferritin heavy chain 1)
- EPS8 (EGFR pathway substrate 8, signaling adaptor)
- MAGI2 (membrane associated guanylate kinase, WW and PDZ domain containing 2)
- PRKD1 (protein kinase D1)
- PTPRD (protein tyrosine phosphatase receptor type D)
- SREK1 (splicing regulatory glutamic acid and lysine rich protein 1)
- B2M (beta-2-microglobulin)
- IGFBP5 (insulin like growth factor binding protein 5)
- ANKRD28 (ankyrin repeat domain 28)
- TANC2 (tetratricopeptide repeat, ankyrin repeat and coiled-coil containing 2)
- NPC1 (NPC intracellular cholesterol transporter 1)
- CD59 (CD59 molecule (CD59 blood group))
- RPS12 (ribosomal protein S12)
- RAD51B (RAD51 paralog B)
- RNF24 (ring finger protein 24)
- PHLDA1 (pleckstrin homology like domain family A member 1)
- PDE10A (phosphodiesterase 10A)
- RFX7 (regulatory factor X7)
- TOP2A (DNA topoisomerase II alpha)
- CHSY1 (chondroitin sulfate synthase 1)
- FOSL1 (FOS like 1, AP-1 transcription factor subunit)
- BABAM2 (BRISC and BRCA1 A complex member 2)
- GPAT3 (glycerol-3-phosphate acyltransferase 3)
- ASPH (aspartate beta-hydroxylase)
- MTPN (myotrophin)
- LUC7L2 (LUC7 like 2, pre-mRNA splicing factor)
- NAALADL2 (N-acetylated alpha-linked acidic dipeptidase like 2)
- TBK1 (TANK binding kinase 1)
- FBXO7 (F-box protein 7)
- HLA-A (major histocompatibility complex, class I, A)
- GULP1 (GULP PTB domain containing engulfment adaptor 1)
- SPARC (secreted protein acidic and cysteine rich)
- IFITM1 (interferon induced transmembrane protein 1)
- ITGB3 (integrin subunit beta 3)
- PLIN2 (perilipin 2)
- CAPZA2 (capping actin protein of muscle Z-line subunit alpha 2)
- ACSL3 (acyl-CoA synthetase long chain family member 3)
- FTL (ferritin light chain)
- FOXJ3 (forkhead box J3)
- REV3L (REV3 like, DNA directed polymerase zeta catalytic subunit)
- UBXN4 (UBX domain protein 4)
- PNISR (PNN interacting serine and arginine rich protein)
- SOX6 (SRY-box transcription factor 6)
- CAPRIN1 (cell cycle associated protein 1)
- DPYD (dihydropyrimidine dehydrogenase)
- ATP2B1 (ATPase plasma membrane Ca2+ transporting 1)
- HLA-B (major histocompatibility complex, class I, B)
- RPS2 (ribosomal protein S2)
- TSPAN3 (tetraspanin 3)
- CDH19 (cadherin 19)
